benzthiazide
Homo sapiens, DSigDB

Evidence: expression signature from Connectivity Map microarrays

Down in PC3 cells (7):
- APP (amyloid beta precursor protein)
- CALM1 (calmodulin 1)
- CCNG2 (cyclin G2)
- DHX9 (DExH-box helicase 9)
- MCL1 (MCL1 apoptosis regulator, BCL2 family member)
- NXT2 (nuclear transport factor 2 like export factor 2)
- TAF9B (TATA-box binding protein associated factor 9b)

Up in PC3 cells (5):
- RCC1 (regulator of chromosome condensation 1)
- RAD23B (RAD23 nucleotide excision repair protein B)
- PIP5K1A (phosphatidylinositol-4-phosphate 5-kinase type 1 alpha)
- HIRA (histone cell cycle regulator)
- ATM (ATM serine/threonine kinase)
